HIV_Infected-mDC_None_GSE42058
Homo sapiens, Harmonizome dataset GEO Signatures of Differentially Expressed Genes for Viral Infections

Study: GSE42058
Link: http://www.ncbi.nlm.nih.gov/geo/query/acc.cgi?acc=GSE42058
Set type: virus perturbation
Association: gene-virus associations by differential expression of gene following viral infection
Measurement: gene expression by microarray

Increased expression (300):
LPP, MAP3K11, PHC2, GPSM3, APBB3, CMTM1, F11R, VCL, PPP2R3A, CR1, CR2, PGAP3, CLCN5, ZNF385B, PRKACA, HMGCLL1, ARL8A, CD74, PXN, COMMD10, ELMOD2, BORCS8, TOM1, APOBEC3A, CREB5,
ZBTB7A, ZC3H3, FGD2, GPR17, PTPN18, GNG12, SPTBN1, SUSD1, THPO, MMP24, CCND3, ZNF609, ITGAM, SAMD4B, ZFHX3, SLC25A42, ABCC6, MAP2K2, SH3BP2, HAPLN1, GRK6, PTP4A3, FAF1, FRY, ARHGAP4,
ZG16B, TTC21A, FCGR2A, BTN2A2, YOD1, JUND, IGSF1, KLHL18, MAP2K5, SYNPO2L, DLC1, CC2D1A, RBM11, MUC7, FLNA, C1RL, ZDHHC3, CNDP2, CORO7, SLC25A45, IGFBP7, TRAF7, LILRB4, DENND3, STON2,
EDNRA, CTXN3, IL15, GHRL, ARHGAP26, PYGB, ANAPC15, NAPA, NFKBIB, PAK3, ACP3, TET2, CCPG1, LOC284112, CLEC7A, RAPGEF5, GSE1, D21S2088E, FFAR2, LEMD1-AS1, CHAF1A, EVPLL, CYB561D2, TENT5A, ERBB2,
KCNK7, MTSS1, RRBP1, SLX4, UCP2, PLK4, NSD1, MBOAT7, SERTAD4BP, HK3, PTPRD, CHEK1, SLC39A13, IQSEC1, TPH2, THEMIS2, SPTLC2, SELENOP, PITPNM2, MYO3A, RAB1B, WAS, TRIM31, MYO9B, MYO18A,
PTK2B, POLDIP3, MBD5, GAS7, CDKL5, HMCN2, FADS2, ARSA, GSN, S100A12, DOP1A, CDKL1, FPR1, DEDD, LRRC8A, GPM6A, SCARB1, HRCT1, SLC36A1, CSRNP1, MPP1, SLC10A7, MYO1G, SCLT1, C1QL4,
CLMN, HIPK4, KRT23, TTLL7, RHOB, CST3, SSBP2, ENAH, PPDPF, CD300LB, RAP1GAP, NEMP2, ZNF117, SSBP4, VNN2, PFKL, PTK7, CDH8, SNX21, RAB3D, CYTH4, EML5, RFESD, MSRB2, FCAR,
SCN2B, CSTL1, GNB2, RIN3, ARAF, CTNNBIP1, FAM53B, PCIF1, NLGN4X, PALM2AKAP2, ACAP2, IFNA4, LOC391020, QRFPR, GAD1, YIPF3, IGLL1, ACAP3, ACER1, MSRA, KLHL14, EAF2, SOX4, NTN5, PHOSPHO1,
FOXD4, ZNF608, GPR27, PPP3CC, KIR2DS4, NDUFA2, SCLY, SERPINA1, ATP8B3, DELE1, FGD4, FUCA1, FN1, EIF4E3, TATDN2, TBC1D30, CARS2, TYMS, FAM218A, ZNF197, BLTP1, CCSAP, PHTF2, RAB37, SLCO4C1,
ANGPT2, CAPNS2, TSC22D3, ARHGEF10L, ADAM8, VIL1, FCRL1, ANKDD1A, PPM1L, FCGR3B, DEDD2, LGALS2, STC1, JAKMIP1, ASPM, APOC3, ZMYND8, ABCA1, TUSC3, TNK2, SNAPC3, PLEKHM1, SCPEP1, STEAP4, AP3S2,
CAMK1D, SLC19A1, CD300A, TAL1, OR8G2P, RMI2, PLEKHH1, HGF, ABCA4, PLXNC1, NUCB1, TESMIN, ZNF519, RGL2, ERICH1, RGS14, LGALS1, KIAA1549L, UNC5CL, LOC644794, STXBP6, LILRB1, C11orf21, TRAM2, ATP2A3,
ANXA9, ARHGEF40, DNM2, REC8, ARHGAP1, C8orf74, ERP44, AP4B1, RAB20, DAGLB, SCEL, TRIM69, PON2, RSU1, C2CD3, TRPM1, CEACAM7, TRGV5, MAPK4, SLC60A2, MTSS2, PDE11A, OR2L2, PATL1, CDK1

Decreased expression (300):
NBAS, ESR2, TMED9, AFDN, LIN7B, ACOT11, TERF2, CPEB1, COPB2, MOSPD1, CRAMP1, FKBP4, TMEM234, PITHD1, EIF4ENIF1, ANKK1, TMEM221, SLC39A8, SLC35G1, CNKSR3, DMD, SLC4A5, CDH24, PTCD1, LOC100132661,
HSPA2, NUMA1, LOC100287896, OGFOD1, AARS1, KIAA0586, DDX31, GATAD2B, DND1, TNKS, TTLL4, ING5, GAPDHP62, TJP3, ADAMTS13, DNAJA4, NDUFAF8, GPR180, ATP6V0A2, PMS2P2, LOC730202, IARS1, KIAA1654, GTPBP10, PPIL2,
RNF32, SLC34A1, CDK2, ZNF71, PDP2, RAB11FIP3, ADA, PIAS4, SEMA4C, PBOV1, KY, DYNC2LI1, LINC01599, HLF, MRPS12, ACOT13, ZNF792, SPAG16, PDF, PIAS2, ARSK, PRDX2, ZBTB37, DNAJB4, NARS2,
TMEM151B, LOC100134937, RPL32P3, QPRT, SLC6A11, ATP6V0D2, GOLGA2P5, UQCC5, THOC1, ZBTB41, MED18, MIR155HG, ZBTB40, GNL3L, WDR59, GNB1L, IGSF9B, FOXC1, SLC38A5, ABHD18, RDH5, SPTLC3, TSHR, HYI, PPARA,
PHF6, RALGAPA2, UNC5B, CTSE, UBN2, MYO9A, SLC20A2, ERC1, CHST14, RUNX2, RSPO2, LHX6, LMO7, TIMM44, WNT10A, AKAP12, EGLN2, TMEM165, FMNL3, ELP2, ZNF44, PCYT2, PWP2, MZF1, CSF2,
CASP6, VKORC1L1, GPATCH4, RASGRF2, ZNF222, NISCH, CAMK2N2, ALS2CL, NUDCD3, SLF2, WDTC1, ZMYM3, ALG12, RECK, SPRY1, ZNF74, ACSM5, ZDHHC1, ADGRL1, NDUFA11, SORBS1, RNF185, FAT3, FAN1, LCAT,
LIG1, MAST2, PON1, EBI3, MTHFD1L, CSF1, C1orf115, ZNF844, HPCAL4, LYVE1, PWRN1, ENOX2, XRRA1, NUCLEOLIN, ACSS1, TSPAN16, DCBLD2, BRWD1, NHERF4, VAT1, LOC100505727, KLHL27, FOXK1, TBCD, APOH,
CRACDL, PAWR, TRIP11, SSPOP, PUM2, PLEKHA5, INO80D, ALDH8A1, LOC389906, LOC389831, HCG11, JAKMIP2, PEX3, LIMCH1, ZNF771, SCUBE3, C1QTNF1, RHBDD3, GLYCTK, ZNF808, LOC100131581, LOC100507547, GINS4, CHAC1, FXR2,
SMG7, XPO1, POM121L8P, MTBP, ITPR2, TRIM66, HCN3, ZNF25, NQO1, TRPM6, PATJ, CBS, LOC440934, TRIP10, RTKN2, SFTPC, NRDE2, RASEF, ZBTB9, MAT2B, MORN1, FAM161A, CARD11, DHRS4-AS1, GTF2H1,
ZNF397, SAMD11, LMAN2L, ANKH, NECAB3, CMSS1, NLE1, ZNF500, FAM120B, FAM223B, RPS27A, PPP1R3B, NPY2R, IMPDH2, FOXK2, TRMT10B, CEP68, TNS4, HACD1, FHIP2B, SRPX2, WDR72, ZNF48, PLAC9, AGFG2,
NSUN4, USHBP1, MYLK4, MPZL2, ZNF35, ZNF347, ABI2, PHRF1, LSM11, EMSY, RANBP10, CEACAM21, TOR1AIP2, RPL35A, DIP2A, SLC9D1, PPM1H, WDR6, ZFP14, MCPH1, STT3A, SPIRE1, HOOK1, OR51I1, ZBTB47,
SHB, AP4S1, BRD8, HECW2, LARP4, PFKM, ITGA1, MIR101-1, ATP8B1, TMPRSS6, XKR6, TTLL1, RHEX, RECQL5, H3C6, ZNF420, ZNF783, LINC01555, ALG11, ZNF543, TTTY9A, AWAT1, MIR30C2, CPT1C, CLCA1
